Nociceptor Translatomes Divergent Prostaglandin GSE155676 1
Mus musculus, Enrichr library RNAseq Automatic GEO Signatures Mouse

Study: GSE155676
Set type: genes differentially expressed between conditions of a GEO RNA-seq study

Up-regulated or higher (250):
1600029O15Rik, 5031410I06Rik, 5730596B20Rik, A230052G05Rik, Abca4, Ackr3, Adamtsl3, Adra2b, Aldob, Amy1, Anpep, Anxa11, Anxa8, Appl2, Arg1, Arhgap39, Arhgap42, Aspn, Atp13a5, Atp6v0e, Baiap2, Banp, Best1, Bmal1, Bmp3,
Bnc2, Btc, Ccdc3, Ccn5, Ccnjl, Cd48, Cdh5, Cdon, Cfap251, Cftr, Chdh, Chia1, Chrm5, Cldn22, Colec12, Comp, Cox7c-ps1, Cpa3, Cpap, Cped1, Crabp2, Csprs, Cxadr, Cxcl16, Cyp1b1,
Dapl1, Ddr2, Ddx3x, Degs2, Dio2, Dkk3, Dnah14, Drc5, Dsp, Ecm2, Ecrg4, Egfr, Lbp, Eif2s3x, Epha3, Eps8l1, Esyt3, Eya2, F11r, F8, Fap, Fbn1, Fcna, Fnbp1l, Fndc8,
Frmd4b, Gabrq, Gas1, Gbgt1, Gbp4, Gbx1, Gfm2, Git2, Gli2, GM10702, Gm11405, Gm12411, Gm13622, Gm15950, Gm16044, Gm16353, Gm18422, Gm18599, Gm2004, Gm21451, Gm26992, Gm3029, Gm3257, Gm5763, Gm5915,
Gm6736, Gm8113, Gpc4, Grem2, Grhl3, Grk5, Gvin4, Gxylt2, Htra3, Id1, Igf1r, Igfbp6, Igkc, Il17rd, Ildr2, Islr, Itga8, Itpr1, Katna1, Kcnj2, Kcnq1, Kdm5c, Kdm6a, Klf5, Klhdc7a,
Kmt2c, Kng2, Lepr, Lrp5, Ltbp4, Ltc4s, Lyve1, Map3k6, Map3k8, Mical2, Misp, Mmp13, Mn1, Mpzl2, Mrgprb5, Mterf1b, Mterf4, Mthfsl, Muc15, Myoc, Naaladl2, Nlrp3, Nlrp5-ps, Npnt, Nr1d1,
Nrk, Nup205, Ocln, Or2y7, Otoa, Pamr1, Paqr5, Parp12, Pbdc1, Pde3a, Pdgfra, Pdlim1, Pi15, Pi16, Pkp4, Pld1, Plekhg6, Plod2, Pltp, Ccn3, Pnpla3, Rbp4, Ppp1r10, Prame62, Prdm5,
Prkd2, Prss23, Psd4, Ptgdr, Ptgs1, Pygl, Rassf2, Rep15, Rfx2, Rin3, Rint1, RP24-77E13.4, Rpl30-ps10, Rttn, S100a7a, Scara3, Sema3d, Serpina9, Sfrp4, Sh2d4b, Shisa3, Slc11a1, Slc22a3, Slc23a2, Slc25a43,
Slc26a2, Slc26a6, Slc26a7, Slc44a3, Slc47a1, Slc47a2, Slc4a10, Slc6a13, Slc6a20a, Slco2a1, Slfn5, Smoc1, Smpd4, St6galnac3, Stom, Tdp1, Tfpi, Thbd, Thbs1, Tiam2, Timd4, Tlr6, Tm4sf1, Tmem154, Tmod3,
Tmprss11c, Tnfrsf11b, Tnn, Tns2, Tor4a, Trabd2b, Trp53i11, Trpc6, Tspan11, Ttf1, Uox, Vmn1r-ps62, Vnn1, Wnt10b, Wnt11, Wnt2, Wnt4, Zbtb16, Zbtb40, Zbtb8b, Zfp236, Zfp40, Zfp560, Zfyve16, Zranb3

Down-regulated or lower (250):
2410004B18Rik, A730015C16Rik, Aars1, Adamts20, Adamts5, Adamts7, Ado, Aen, Ahcyl, Ahr, Ak1, Ankrd13b, Apoe, Arf5, Arl6ip4, Arxes2, Atf3, Bahcc1, Banf1, Basp1, BC030870, Bcan, Bcat1, Bhlha9, Borcs6,
C1qtnf6, C7, Cabp7, Ccdc126, Ccdc92, Ccn1, Ccnd1, Cd200, Cd276, Cdk5r2, Cela1, Chadl, Chl1, Chrna3, Chst2, Cish, Cldn19, Clec2l, Cltb, Cntn5, Col26a1, Col28a1, Col4a1, Col4a2, Col5a3,
Crlf1, Crtac1, Crybb1, Ctnnd2, Cyb561, Cyp3a13, Cyp51, Dag1, Dbp, Ddx3y, Dhcr24, Dhh, Dmd, Dnaja4, Dusp14, Dusp4, Dynlt3, Ebf2, Ednrb, Egfl8, Eid2b, Eif2s3y, Emid1, Epn1, Epop,
Fbxo2, Fbxo42, Fgf3, Fkbp8, Foxd3, Frat1, Fscn1, Fxyd7, Gadd45a, Gap43, Gjc3, Gldn, Glrx, Gm10163, Gm11437, Gm15957, Gm17969, Gm5093, Gm6741, Gm7418, Gm8104, Gp1bb, Gpam, Gpr119, Gpr153,
H3c10, Hapln1, Hapln3, Hapln4, Hbegf, Hepacam, Hipk4, Hmgcr, Hoxc11, Hoxd10, Hsd17b7, Hspb1, Hyal3, Ier3, Ifrd1, Iglon5, Il1rap, Insig1, Irs1, Irs2, Itgb8, Jph1, Jph4, Kazn, Kcna1,
Kdm5d, Kif21b, Mafa, Ky, Lamb1, Lgr5, LTO1, Luzp1, Ly86, Lynx1, Mal, Map2k2, Map3k10, Map7d1, Maz, Mfap3l, Micall2, Mid1ip1, Mief2, Mmp15, Mpp2, Mpz, Mras, Mrm1, Msmo1,
Mylk4, Nav3, Ncam2, Ndn, Nefh, Nefl, Nefm, Neto1, Nfasc, Nfatc2ip, Ngfr, Nkain1, Nptx1, Nptx2, Nrarp, Oaz1, Pappa2, Pard6b, Pcdh17, Pcdh8, Pdzd2, Penk, Pgk1-rs7, Phf13, Phospho1,
Pkm, Plxnb1, Plxnb3, Pmp2, Polr3g, Pou3f2, Pou4f3, Prdm16, Prex2, Mbp, Prkag3, Prnp, Prob1, Prss35, Prx, Pter, Ptpn3, Pvalb, Pmp22, Rab11fip5, Rasal2, Rasl10b, Rhobtb3, Rnaseh2c, Sc5d,
Sdc1, Secisbp2l, Sema3b, Sema4g, Sema6a, Serf2, Serpina3c, Serpine2, Sh3bp5l, Shisa4, Sipa1l2, Slc17a7, Slc25a30, Nat2, Smr2, Smtnl2, Snca, Sntb1, Snx24, Acat2, Speg, Spire2, Srd5a2, Syndig1l, Syt2,
Tagln2, Tagln3, Tfrc, Thy1, Timm13, Tlx2, Tmem134, Tmem179, Tmem229b, Tnfrsf13b, Tpm1, Traf3, Trim8, Ttc9b, Uts2b, Uty, Vegfa, Vgf, Vgll3, Vim, Vmn1r51, Zfp219, Zfp579, Zfp703, Zfp941
